ZNF841
Homo sapiens, CM4AI KOLF21J CRISPRi Gene Perturbation Atlas, Harmonizome

Up-regulated genes (247):
ABHD1, ACKR5, ACOX2, ADAM18, ADAMTSL5, ALPP, AMN, ANGPTL8, ANXA1, ARMH2, ARSF, ART1, ASPA, ATP6AP2, AVPR1A, B4GALNT2, BANF2, BHLHE40, BOLL, BRINP3, BRWD1, BTNL2, BTNL3, C11orf16, C12orf75,
C19orf67, C22orf31, C3orf80, CAPN14, CBLN3, CCDC27, CCDC9B, CCER2, CCZ1B, CD163, CD177, CD69, CDKN2B, CEBPE, CELA2A, CENPU, CFH, CH25H, CHRNA1, CIMIP2A, CIMIP4, CLDN2, CLEC20A, CLXN, CMTM2,
CNTNAP3B, COL15A1, CORO6, COX4I2, CPLX4, CSDC2, CTAGE4, CXCR5, CYP4A11, DDX5, DIS3L, DMRT1, DNAJC11, DPP10, DRC4, DRC5, DRD2, DUOX2, ECM2, EDC3, EDN3, ETV7, EVI5L, EXOC1L, F5,
F9, FAM131C, FAM135B, FGF10, FXYD3, FYTTD1, FZD1, GALNT5, GAPDHS, GARIN5B, GBP3, GH1, GOLGA7B, GOT1L1, GPAT2, GPR85, H1-6, H3-5, H3C14, HAMP, HDAC9, HEPACAM, HLA-DPA1, HNF1B, HOGA1,
HOXB2, HPRT1, HTR3C, IL1R2, INCA1, INF2, IP6K3, ITGA8, ITGB2, ITPKA, KCNA1, KCNA6, KCNAB2, KLF17, KLHL33, KRT14, LGALS2, LHX5, LIX1, LMTK1, LOC102724877, LRRC70, LRRC72, LY6G6C, MAEL,
MAP2K6, MAP3K7CL, MCIDAS, MEF2A, MLC1, MORN5, MS4A6E, MSANTD1, MYEOV, MYOM3, MYPN, MZB1, NLRP7, NMBR, NTRK1, NXPH4, OPHN1, OR13G1, OR2AT4, OR2B6, OR2F1, OR2I1, OR52P1, P2RX6, PABPC1L2B,
PADI6, PAGE4, PAX9, PCDHA3, PCDHB10, PCDHGA7, PCDHGB2, PDCD1LG2, PDE4DIP, PENK, PGR, PLPP4, PMM2, PNLDC1, PNMA6F, POLG, POTEA, PPARGC1B, PRDM12, PSMA8, PTF1A, PWWP2A, RAB10, RETREG1, RFC5,
RGPD3, RHOXF2, RNLS, ROPN1L, RTN4R, RWDD2A, S100A2, SCARB2, SCG2, SCN3A, SCNN1D, SCNN1G, SDR9C7, SELP, SERPINB12, SERPINB5, SFXN3, SHE, SIM1, SLC12A2, SLC17A7, SLC22A17, SLC22A8, SLC25A13, SLC27A4,
SLC28A1, SLC2A7, SLC35G6, SLC38A3, SLC5A7, SLC6A17, SLC6A19, SMIM43, SRPX2, SRRT, STRC, STYXL2, SUN3, TAF9B, TAPBPL, TAS1R1, TAS2R7, TATDN1, TCF23, TCP11, TDO2, TECTB, TGM3, THPO, TM4SF5,
TMED8, TMEFF1, TMEM184C, TMEM278, TMPRSS7, TNFSF4, TPMT, TREML1, TSGA13, TSHB, TSPAN1, TTC9B, TVP23A, UBQLN3, VNN2, WAS, WFDC13, WFDC8, YBX3, ZEB2, ZNF354B, ZNF43
